Organism: Homo sapiens
Source: Enrichr library LINCS L1000 Chem Pert Consensus Sigs
Set type: genes differentially expressed after treatment with a drug or compound
Resource: https://maayanlab.cloud/sigcom-lincs/#/Download

Up-regulated or higher (246):
SLC29A1, UGT2B17, EMX2, CKB, POLE2, SOCS1, AGT, SLC47A1, RELB, IMPA2, MAP3K1, SLC25A14, FBXL7, GNLY, GAS7, ENO2, YWHAH, DNAJC12, SNCAIP, ITK, NREP, NNT, CA12, HIPK2, KCNJ2,
ACD, EFR3A, ACTC1, CYTIP, FCER1G, GPM6A, BATF3, SELENBP1, PDE4A, CA11, RBPJ, LOXL1, PKM, PMP22, COL5A2, PON2, MYO7A, ALDH3A2, KCTD14, NR2F1, AUTS2, PYCR1, SLA, LRRN3, MEIS2,
CEMIP, PARP2, IL27RA, GZMB, IFITM3, TMEM14A, SIK3, VSNL1, EMP3, PGAM1, SLCO4A1, LEF1, MOXD1, SATB1, PCSK6, SERPINB2, PLEKHB1, NAV3, CPB1, CASP10, PGGHG, ACACA, CD8A, SALL1, IFITM2,
PDGFRA, DNM1, HSPA6, MLLT11, ZEB1, NOVA1, ARF3, SEMA4D, ASNS, IL32, CNTNAP1, USP3, MS4A6A, SAP30, RTN2, HOXB6, LGALS2, IL2RB, APBA2, CRH, HOXA10, HOXB2, TK1, CRYAB, PMF1,
CHRNA1, HLA-DQB1, SLC2A3, MSRB1, EMID1, SACS, ALOX5AP, C1S, GRIA2, INPP5A, STMN4, SGK1, PLAUR, PLCB1, HOXA11, MYO10, GOLIM4, PRUNE1, MAP7, RRS1, GINS2, MBOAT7, TUBB4A, LGALS1, NME1,
SLC16A1, PAX6, GAD1, CCNA2, SNX10, C1QB, BIN1, SYBU, PFN2, MYRF, SERPINA1, NXN, SLC7A1, BTBD3, MRPS30, MTA1, IFI30, COL6A1, GATM, GPHN, AHI1, SLC39A6, HLA-DQA1, BAG2, APBB2,
COL4A5, DENND4B, RNH1, ANP32E, NR3C1, GOLGA8A, TFB2M, HBD, FOSL2, CRIP1, COL9A3, RBBP8, PCLAF, EML3, SLC27A2, HLA-DMA, NDUFB2, BECN1, GPR37, TCF12, DOK2, CPD, ANKRD28, MYC, HSPA2,
GLUL, RXRA, CLDND1, SDHAF3, MTCL1, RHOBTB3, P4HTM, POSTN, SNRNP70, DMPK, COL3A1, EFHD1, NAMPT, MSRA, DMXL2, MINDY1, SUB1, CCL5, CD14, SPRY1, RGS2, SLC11A2, IFITM1, AQP3, ALDH1A1,
RGS4, UBL3, CA9, EXOSC4, C2CD5, CDKN2A, MKNK1, GPER1, DAZAP1, F13A1, LAPTM4B, SH2D2A, HOXB7, PFKM, MRPS28, SNTB1, CD163, CXCL10, SLC1A3, VPS72, SIAH2, HOXB5, CDC25B, FCGR2A, MEX3D,
LGALS8, PRF1, LMNB2, SSX1, SP3, DOCK1, TYMP, ABCC5, FCGBP, FKBP11, LTF, EVI2A, ZDHHC11, SERPINH1, NFKB1, RORA, STC2, GFAP, TYMS, TMEM176A, RASGRP1

Down-regulated or lower (242):
ABCA8 ACKR3 ADGRG6 ADH1B ADIRF AHNAK2 AK4 AKR1B10 AKR1C1 AKR1C2 AKT3 ALDH1A3 ANPEP ANXA1 ANXA10 ANXA3 AOC1 AOX1 APOB AREG ARG2 ARHGAP29 ARL6IP1 ASAP2 ATF3
ATP6V0B ATP6V1G1 ATRAID AZIN1 BBX BCAP31 BMP6 BTG1 C7 CALCA CAV1 CAV2 CCK CD302 CD59 CDH1 CEACAM6 CEP57 CHIT1 CHRDL1 CMTM6 COL10A1 COMP CPE CPNE1
CPT1A CRABP1 CRABP2 CRISP3 CRYBG1 CSRP1 CTBP1 CYP1B1 DHCR24 DNAJB4 DPYSL3 DUSP3 DYRK3 EBP EIF5A EPCAM ERG FABP1 FABP4 FAT4 FBP1 FBXO11 FGF13 FHL1 FLNA
FOSB FZD5 G0S2 GFOD1 GMDS GMPR GNG11 GPM6B GPX3 GUK1 HSD17B2 IER2 IFI16 IFI27 IFRD1 IFRD2 IGF1 IGLL1 IKZF1 IL1RN IL7R INSIG1 JUP KCNK12 KCNN4
KCTD12 KIF5C KLK3 KRCC1 KRT15 KRT19 KYNU LAMB3 LAMC2 LAPTM4A LEFTY1 LEPR LGALS4 LGMN LMO2 LPL LTA4H LXN LYL1 MAB21L2 MAP1LC3B MCUR1 MGLL MGP MLF1
MMD MMP1 MMRN1 MN1 MPO MT1M MTF2 MYH11 NFIB NKX3-1 NMRK1 NPY NT5C2 NT5E NUP93 OGN OLFM1 OLFM4 OMD PABPC3 PABPC4 PALMD PCDH1 PCDH8 PCK1
PCSK1N PCYOX1 PDIA3 PEBP1 PGLS PHF20 PID1 PKP1 PLAC8 PLAT PMEPA1 PRKD3 PRPF40A PRR7 PSCA PTGER4 PTHLH PTTG1IP RAB14 RAB9A RABGAP1 RAP1GAP RAP2A RBM34 RBP4
RDH14 RET RGCC RGS5 RNF167 RPL14 RPL36 RPS26 RRAGC S100P SAT1 SCAND1 SEC62 SELE SEMA3C SERF2 SERPINB5 SET SKAP2 SLC35F2 SLC6A14 SLC75A1 SMC1A SMS SPAG16
SPINK1 SPINT1 SPINT2 SPP1 SRD5A1 SRPX STEAP1 STK17A STOM STX1A SURF1 TAC1 TAF7 TFF1 TFPI TGFA TGM2 THBD THBS4 TINAGL1 TIPARP TLE1 TM4SF1 TMED2 TMED3
TMEM255A TMT1A TOB1 TOMM20 TRAPPC2 TSPAN8 TSPYL5 TUBB2A TXNIP UQCRB VILL VIM VPS28 VWF YPEL5 ZBTB38 ZNF423

Gene list: EI-273
